Organism: Homo sapiens
Source: Enrichr library LINCS L1000 Chem Pert
Set type: genes differentially expressed after treatment with a drug or compound
Resource: https://clue.io/

Up-regulated or higher (31):
- AMZ2 (archaelysin family metallopeptidase 2)
- APBA1 (amyloid beta precursor protein binding family A member 1)
- ARIH1 (ariadne RBR E3 ubiquitin protein ligase 1)
- BTN3A3 (butyrophilin subfamily 3 member A3)
- CACNA1I (calcium voltage-gated channel subunit alpha1 I)
- CAPRIN1 (cell cycle associated protein 1)
- CAPZA2 (capping actin protein of muscle Z-line subunit alpha 2)
- CARTPT (CART prepropeptide)
- CASKIN2 (CASK interacting protein 2)
- CCR3 (C-C motif chemokine receptor 3)
- CLN3 (CLN3 lysosomal/endosomal transmembrane protein, battenin)
- CYP51A1 (cytochrome P450 family 51 subfamily A member 1)
- DDX18 (DEAD-box helicase 18)
- DICER1 (dicer 1, ribonuclease III)
- DMWD (DM1 locus, WD repeat containing)
- DTL (denticleless E3 ubiquitin protein ligase adapter)
- EPOR (erythropoietin receptor)
- ERG (ETS transcription factor ERG)
- FAM149B1 (family with sequence similarity 149 member B1)
- FN1 (fibronectin 1)
- FUBP1 (far upstream element binding protein 1)
- GPR22 (G protein-coupled receptor 22)
- HEMK1 (HemK methyltransferase 1, mitochondrial release factors N(5)-glutamine)
- HSP90B1 (heat shock protein 90 beta family member 1)
- IGHM (immunoglobulin heavy constant mu)
- PTK2B (protein tyrosine kinase 2 beta)
- SLC14A2 (solute carrier family 14 member 2)
- SMC1A (structural maintenance of chromosomes 1A)
- TCF12 (transcription factor 12)
- WASHC3 (WASH complex subunit 3)
- ZNF586 (zinc finger protein 586)

Down-regulated or lower (20):
- ATF1 (activating transcription factor 1)
- BRD3OS (BRD3 opposite strand)
- CCR1 (C-C motif chemokine receptor 1)
- CDH17 (cadherin 17)
- EPB41L2 (erythrocyte membrane protein band 4.1 like 2)
- ERAL1 (Era like 12S mitochondrial rRNA chaperone 1)
- GPD2 (glycerol-3-phosphate dehydrogenase 2)
- H2BC8 (H2B clustered histone 8)
- HNRNPH3 (heterogeneous nuclear ribonucleoprotein H3)
- MAPKAPK2 (MAPK activated protein kinase 2)
- MVB12B (multivesicular body subunit 12B)
- NUS1P3 (NUS1 pseudogene 3)
- OGT (O-linked N-acetylglucosamine (GlcNAc) transferase)
- OR7A5 (olfactory receptor family 7 subfamily A member 5)
- OSBPL7 (oxysterol binding protein like 7)
- PGGT1B (protein geranylgeranyltransferase type I subunit beta)
- RECK (reversion inducing cysteine rich protein with kazal motifs)
- STAT5B (signal transducer and activator of transcription 5B)
- ZNF10 (zinc finger protein 10)
- ZNF862 (zinc finger protein 862)

Gene list: CPC004 PC3 6H-sappanone a trimethyl ether-10.0
